Organism: Homo sapiens
Source: Enrichr library LINCS L1000 Chem Pert
Set type: genes differentially expressed after treatment with a drug or compound
Resource: https://clue.io/

Up-regulated or higher (170):
ABCC3, ABCG1, ACTA2, AMIGO2, ANXA3, ATP5MC2, CBLB, CCNB1IP1, CCNG2, CD44, CD55, CD99, CDC25B, CDK19, CDK7, CEACAM5, CEACAM6, CEMIP, CIRBP, CITED2, CLDN10, CLDN3, CLDN4, COPA, CPD,
CPM, CST1, CTDSP2, CTSL, CYTH1, DARS1, DDIT3, DEPTOR, DLK1, DNAJC12, DSG2, DUSP4, EEF1A2, EIF3D, EIF4B, ELF3, ENPP4, EXOC1, EZR, FAS, FBP1, FGFR2, FOXO3, FOXO4, FXR1,
FZD5, GALNT7, GCC2, GCNT1, GDF15, GLRX, GOLGB1, GPR137B, GPR37, GPRC5A, GREM1, GULP1, H1-0, HBP1, HEBP1, HECA, HES1, HMOX1, HNMT, HSD17B11, HSPA2, HTATIP2, IDS, IER3, IFITM1,
IGBP1, IKBKB, IL18, IRS2, KCNN4, KDM3A, KDM5B, KIF13B, KLHL24, LAMP2, LCN2, LDLR, LETMD1, LGR4, LRP10, LRRFIP1, LXN, MAFF, MAP7, MARF1, MGLL, MLPH, MVP, MXI1, MYO10,
MYO6, MYRF, N4BP2L2, NCK2, NCOA3, NPC1, NT5E, OPN3, OPTN, P2RX4, PAPSS2, PDLIM5, PGLS, PIK3IP1, PLA1A, PLEKHA5, PLIN3, PNRC1, POLD4, POLR1D, PPBP, PRSS8, PTPN12, RAB11FIP1, RAB9A,
RALGDS, RAP1GAP, RGS10, RIN3, RIOK3, RND3, RPL36, RSL1D1, RTN2, SAT1, SECISBP2L, SERINC1, SERPINB1, SH3YL1, SLC16A6, SNHG32, SOX9, SPTLC2, ST13, STAR, STAT6, STXBP2, SYT1, SYT17, TAF1D,
TIPARP, TLE1, TMC5, TMEM63A, TOM1L1, TPCN1, TRAF5, TSC22D3, TUT7, USP3, USP6NL, VIM, VPS28, VPS51, WASL, WDR45, WIPI1, ZKSCAN1, ZNF217, ZNF277

Down-regulated or lower (197):
ABAT, ABCD3, ADH1B, AKR1C1, AKR1C2, ALB, ALDH1A1, ASF1B, ATAD2, ATP6V0E2, BCHE, BIRC5, BMP2, C1QBP, C1S, C3, CALML3, CCL19, CCL2, CCNA2, CCND1, CCND2, CCNF, CCR2, CD93,
CDC25A, CDC7, CDK1, CDK2AP1, CDKN3, CENPA, CENPU, CHEK2, CHRDL1, CILP, CKLF, CKS2, COL3A1, CPE, CSTA, CTPS1, CXCL10, CXCL13, CXCL9, CYB5A, CYCS, CYP4B1, DCK, DCXR, DHFR,
DMD, DNAJA1, DNAJC9, DONSON, DPT, DTL, DUT, E2F2, EFEMP1, EIF4E, EZH2, FABP4, FABP5, FEN1, FGFR3, FGL2, FRZB, FXYD1, GCH1, GINS1, GINS2, GINS3, GPX3, GSTM3, GZMK,
H2AX, H4C3, HACD3, HBB, HIGD1A, HLA-DQB1, HMGCS2, HNRNPAB, HPRT1, HSPA1A, ICMT, ID1, IFRD2, IGHD, IGKC, IGKV1-5, IGL, IGLL3P, IGLV2-23, ITM2A, JCHAIN, KANK1, KCTD12, KIAA0485, KIF15,
KIF20A, KRT13, KRT14, KRT15, KRT16, KRT17, KRT5, KRT6A, KRT6B, LAGE3, LIG1, LMNB1, LMO4, LUM, LYZ, MAD2L1, MCM10, MCM4, MCM6, MELK, MFAP4, MGP, MYBL1, MYBL2, MYCBP,
NAT1, NCAM1, NCAPD3, NCAPG, NOLC1, NSD2, NUSAP1, OIP5, ORM1, P2RY14, PA2G4, PAFAH1B3, PARP1, PARP2, PBK, PCCB, PCLAF, PCNA, PDE8B, PGC, PLBD1, POLE2, POSTN, POU2AF1, PPIC,
PRKAR2A, PSIP1, PTGDS, PTGER4, RAD51AP1, RCAN2, REEP1, RFC3, RFC4, RGS5, RRM2, RTN1, S100A2, SDF2L1, SFN, SLBP, SLC16A1, SLIT2, SMC2, SMC4, SNRNP25, SORBS1, SPARCL1, SPC25, SPRR1A,
SRM, SSX2IP, STMN1, SUB1, TCF4, TMEM45A, TMEM47, TMEM50B, TMEM97, TMPO, TMT1A, TOR3A, TPSAB1, TPSB2, TRIP13, TSPAN13, TUBG1, TYMS, USP1, VRK1, ZMIZ1, ZWINT

Gene set: LJP006 SKBR3 24H-torin-1-10
